AD-82-AM64_1uM
Homo sapiens, Harmonizome dataset NIBR DRUG-seq U2OS MoA Box Gene Expression Profiles

Dose=1uM (Novartis)

Set type: drug perturbation
Association: gene-drug perturbation associations by differential expression of gene following drug perturbation
Measurement: gene expression by RNA-seq

Increased expression (29):
UQCR10, APRT, COX7C, COX6C, RPS29, UQCRQ, TMSB10, RPS12, C5orf46, RPS17, RPL34, RPS27A, UBA52, RPS23, IFI27L2, YIPF7, RPS24, MYL12B, UBL5, UBE2T, RPL27A, RBX1, RPL37, RPL22, UBD,
RPA3, RPL35, PPA1, HINT1

Decreased expression (5):
PRPF19, SERPINH1, DDX54, PKM, ESYT1
